# CPC003 HA1E 24H-securinine-10.0

Organism: Homo sapiens
Source: Enrichr library LINCS L1000 Chem Pert
Set type: genes differentially expressed after treatment with a drug or compound
Resource: https://clue.io/

Up-regulated or higher (68):
IGHM, NR0B2, PRPF18, IREB2, ATN1, ZNF821, KRT4, PMP22, EPS8, ERLIN1, TRIB1, YME1L1, IRF1, IER3, KIF22, MYLK, SLC25A4, CYP2E1, GYS1, TAF5, SEC63, APOE, TFCP2, CAST, FKBP1A,
WASHC3, FASTKD5, CEP97, ACTL7A, DMWD, PCCB, C2orf72, ITGBL1, KRT5, CDX1, EPHX2, TJAP1, BABAM2, IMPG1, RB1, TBC1D1, CACNA1I, GRIN1, ITIH3, SYNGR3, C2orf68, YIF1B, TFDP2, ALPG, NPBWR2,
PSMD10, ITGB1BP1, ALDOB, BDH2, IVD, ACBD3, TDRD3, ABCA1, SMC1A, BAG3, PTK2B, NR0B1, DYNC1LI2, EFR3B, CNTNAP2, SCRN1, CALY, AKAP9

Down-regulated or lower (90):
- ACSBG1 (acyl-CoA synthetase bubblegum family member 1)
- ADCY2 (adenylate cyclase 2)
- ADH5 (alcohol dehydrogenase 5 (class III), chi polypeptide)
- AGA (aspartylglucosaminidase)
- AKR1C3 (aldo-keto reductase family 1 member C3)
- APC2 (APC regulator of Wnt signaling pathway 2)
- APMAP (adipocyte plasma membrane associated protein)
- APOC4 (apolipoprotein C4)
- ARHGAP25 (Rho GTPase activating protein 25)
- ARHGAP28 (Rho GTPase activating protein 28)
- ARID5B (AT-rich interaction domain 5B)
- ASGR2 (asialoglycoprotein receptor 2)
- ASPH (aspartate beta-hydroxylase)
- ATF4 (activating transcription factor 4)
- ATF7IP (activating transcription factor 7 interacting protein)
- ATG9A (autophagy related 9A)
- ATP2C1 (ATPase secretory pathway Ca2+ transporting 1)
- ATP6V0E1 (ATPase H+ transporting V0 subunit e1)
- ATXN10 (ataxin 10)
- BATF (basic leucine zipper ATF-like transcription factor)
- BCAM (basal cell adhesion molecule (Lutheran blood group))
- BLNK (B cell linker)
- BLOC1S1 (biogenesis of lysosomal organelles complex 1 subunit 1)
- BRF2 (BRF2 general transcription factor IIIB subunit)
- BUB1 (BUB1 mitotic checkpoint serine/threonine kinase)
- CA12 (carbonic anhydrase 12)
- CALM1 (calmodulin 1)
- CASP6 (caspase 6)
- CBFA2T2 (CBFA2/RUNX1 partner transcriptional co-repressor 2)
- CCDC25 (coiled-coil domain containing 25)
- CCDC33 (coiled-coil domain containing 33)
- CCHCR1 (coiled-coil alpha-helical rod protein 1)
- CCL18 (C-C motif chemokine ligand 18)
- CCNC (cyclin C)
- CD27 (CD27 molecule)
- CDC14A (cell division cycle 14A)
- CDC14B (cell division cycle 14B)
- CENPM (centromere protein M)
- CEP164 (centrosomal protein 164)
- CFI (complement factor I)
- CIZ1 (CDKN1A interacting zinc finger protein 1)
- CLPX (caseinolytic mitochondrial matrix peptidase chaperone subunit X)
- CLTA (clathrin light chain A)
- CLXN (calaxin)
- CPNE6 (copine 6)
- CR2 (complement C3d receptor 2)
- CREB3L1 (cAMP responsive element binding protein 3 like 1)
- CYSLTR2 (cysteinyl leukotriene receptor 2)
- DCK (deoxycytidine kinase)
- DCP1A (decapping mRNA 1A)
- DNAJC6 (DnaJ heat shock protein family (Hsp40) member C6)
- DOCK9 (dedicator of cytokinesis 9)
- DSG2 (desmoglein 2)
- EIF2D (eukaryotic translation initiation factor 2D)
- ENPP1 (ectonucleotide pyrophosphatase/phosphodiesterase 1)
- F11R (F11 receptor)
- FMO2 (flavin containing dimethylaniline monoxygenase 2)
- FSTL3 (follistatin like 3)
- GRM5 (glutamate metabotropic receptor 5)
- HADHB (hydroxyacyl-CoA dehydrogenase trifunctional multienzyme complex subunit beta)
- HESX1 (HESX homeobox 1)
- HLA-DRA (major histocompatibility complex, class II, DR alpha)
- IGFBP1 (insulin like growth factor binding protein 1)
- KATNA1 (katanin catalytic subunit A1)
- LHCGR (luteinizing hormone/choriogonadotropin receptor)
- MNAT1 (MNAT1 component of CDK activating kinase)
- NAV2 (neuron navigator 2)
- NEDD4L (NEDD4 like E3 ubiquitin protein ligase)
- NET1 (neuroepithelial cell transforming 1)
- NOL3 (nucleolar protein 3)
- NOTCH1 (notch receptor 1)
- NPEPL1 (aminopeptidase like 1)
- OXA1L (OXA1L mitochondrial inner membrane insertase)
- PODXL (podocalyxin like)
- PPARG (peroxisome proliferator activated receptor gamma)
- PPFIBP2 (PPFIB scaffold protein 2)
- PPIA (peptidylprolyl isomerase A)
- PPP1R17 (protein phosphatase 1 regulatory subunit 17)
- PRKCQ (protein kinase C theta)
- PSMD9 (proteasome 26S subunit, non-ATPase 9)
- PTGDR (prostaglandin D2 receptor)
- RASGRF1 (Ras protein specific guanine nucleotide releasing factor 1)
- SKIC2 (SKI2 subunit of superkiller complex)
- SPAG7 (sperm associated antigen 7)
- SRGN (serglycin)
- STAMBP (STAM binding protein)
- TIPARP (TCDD inducible poly(ADP-ribose) polymerase)
- TMEM230 (transmembrane protein 230)
- TRIM13 (tripartite motif containing 13)
- XBP1 (X-box binding protein 1)
